Set: CPC006 PC3 6H-bml-259-80.0
Species: Homo sapiens
Database: Enrichr library LINCS L1000 Chem Pert
Set type: genes differentially expressed after treatment with a drug or compound
Resource: https://clue.io/

Up-regulated or higher (46):
- ADCK2 (aarF domain containing kinase 2)
- AHCYL2 (adenosylhomocysteinase like 2)
- AKR1C3 (aldo-keto reductase family 1 member C3)
- ANKRA2 (ankyrin repeat family A member 2)
- ANO10 (anoctamin 10)
- ATP2A3 (ATPase sarcoplasmic/endoplasmic reticulum Ca2+ transporting 3)
- ATXN10 (ataxin 10)
- BHMT2 (betaine--homocysteine S-methyltransferase 2)
- CALY (calcyon neuron specific vesicular protein)
- CCND3 (cyclin D3)
- CDC14A (cell division cycle 14A)
- DPT (dermatopontin)
- DTNA (dystrobrevin alpha)
- FAM120A (family with sequence similarity 120 member A)
- FAM131B (family with sequence similarity 131 member B)
- FASTKD5 (FASTK mitochondrial RNA regulator 5)
- HAVCR1 (hepatitis A virus cellular receptor 1)
- HTR3A (5-hydroxytryptamine receptor 3A)
- ID3 (inhibitor of DNA binding 3)
- ID4 (inhibitor of DNA binding 4)
- IFNW1 (interferon omega 1)
- IFT81 (intraflagellar transport 81)
- ITGB4 (integrin subunit beta 4)
- KCND3 (potassium voltage-gated channel subfamily D member 3)
- KRT19P2 (keratin 19 pseudogene 2)
- LAMB4 (laminin subunit beta 4)
- LHCGR (luteinizing hormone/choriogonadotropin receptor)
- MAPKBP1 (mitogen-activated protein kinase binding protein 1)
- NAV2 (neuron navigator 2)
- NRXN2 (neurexin 2)
- OR7A5 (olfactory receptor family 7 subfamily A member 5)
- OSM (oncostatin M)
- PGGT1B (protein geranylgeranyltransferase type I subunit beta)
- PPP2R5D (protein phosphatase 2 regulatory subunit B'delta)
- PTGDR (prostaglandin D2 receptor)
- PVR (PVR cell adhesion molecule)
- RTN3 (reticulon 3)
- TCF12 (transcription factor 12)
- TM9SF1 (transmembrane 9 superfamily member 1)
- WASHC3 (WASH complex subunit 3)
- ZSCAN5A (zinc finger and SCAN domain containing 5A)
- ZSWIM1 (zinc finger SWIM-type containing 1)
- ZWILCH (zwilch kinetochore protein)
- ZWINT (ZW10 interacting kinetochore protein)
- ZXDB (zinc finger X-linked duplicated B)
- ZXDC (ZXD family zinc finger C)

Down-regulated or lower (66):
AGPAT4, AGXT, ALDH3A1, AMBN, ANK2, AP2S1, AP3S2, APAF1, ARHGAP25, ARHGDIB, ARHGEF40, ARMH3, ASB1, ATP5MJ, B4GALT3, BABAM2, BECN1, BOP1, C2CD2, CAPNS1, CAPRIN1, CCDC33, CCL8, CD47, CD7,
CDKL5, CEBPB, CGGBP1, CIAPIN1, CIC, CLPTM1, COL4A6, COL5A1, CROCCP3, DAXX, DNAJB4, ELAVL1, ELMO1, EPB41L2, ERAP1, EYA2, GFI1B, GK, GPATCH3, GPLD1, GPRASP3, GPX3, HEY1, HFE, HOXA2,
ILK, ITGB5, KIF2C, LSR, MKNK1, MPC2, MYO10, OSGIN1, OXCT1, PHKG2, PPIB, PSME2, PUM2, RPN1, TFDP1, ZC2HC1C
